Set: Cns differentiated neural ipsc different, PMC6465581 (Table1)
Species: Homo sapiens
Database: Enrichr library Table Mining of CRISPR Studies
Study: PMC6465581
Set type: hits from tables of published CRISPR screens

Genes (19):
NPC1, ABCD1, SCN1A, ELP1, GAA, CDKL5, GBA1, UBE3A, ATM, ERCC6, ARSA, CACNA1C, FXN, STXBP1, FMR1, SMN1, HTT, CLN5, HPRT1
